SA-1447005
Homo sapiens, Harmonizome dataset LINCS L1000 CMAP Chemical Perturbation Consensus Signatures

Set type: small molecule perturbation
Association: gene-small molecule associations by differential expression of gene following small molecule perturbation
Measurement: gene expression by L1000 assay

Increased expression (2):
HMOX1 HSPA1A
